Organism: Homo sapiens
Source: Enrichr library RummaGEO DrugPerturbations 2025
Set type: genes differentially expressed after treatment with a drug or compound
Resource: https://rummageo.com/

Up-regulated or higher (900):
AAMDC, ABCA1, ABCA6, ABHD14A, ABHD14B, ABHD4, ABLIM3, ABTB1, ACACB, ACAD10, ACCS, ACD, ACRBP, ACSF2, ACSS1, ACSS2, ACTR1B, ACY1, ADAM22, ADAMTS13, ADAMTSL4, ADGRA2, ADH7, ADIPOQ, AGBL2,
AGO4, AGRN, AHNAK, AHNAK2, AHRR, ALAD, ALCAM, ALDH1A3, ALDH3B1, ALDH6A1, AMIGO2, ANKEF1, ANKRD10, ANKRD20A1, ANKRD28, ANKRD44, ANTXR1, ANXA4, ANXA6, APOBEC3F, ARAP1, ARB2A, ARHGEF25, ARHGEF9, ARL6IP5,
ARMCX1, ARMH1, ARPIN-AP3S2, ARSA, ARSD, ARSG, ARSL, ASAP3, ASIC1, ATF6B, ATOSA, ATOSB, ATP1B1, ATP2B4, ATRNL1, ATXN1, AXL, AZGP1, AZIN2, B4GALNT4, B4GALT7, BAIAP3, BBOF1, BBS12, BBS2,
BBS9, BCAM, BCAS3, BCHE, BCL11B, BEX2, BKGD, BMERB1, BMF, BMPR1B, BMPR2, BPHL, BRIP1, BRME1, BTG1, BTN3A2, C11orf68, C11orf71, C12orf57, C12orf76, C1QTNF1, C22orf23, C2CD4C, C2orf81, C3orf18,
C5orf24, CA5B, CABLES1, CACFD1, CADM1, CADPS, CALCOCO1, CALD1, CALHM2, CALHM3, CAMK2D, CAPN1, CARD16, CATSPER1, CBX7, CCDC102B, CCDC13, CCDC149, CCDC78, CCNG2, CCNI, CD109, CD207, CD55, CD59,
CD68, CD74, CD9, CD96, CD99L2, CDH19, CDH6, CDK19, CDKL5, CDKN1B, CDNF, CEMIP2, CEND1, CERCAM, CFAP263, CFAP70, CGREF1, CHADL, CHMP1B, CHMP2A, CIITA, CIRBP, CLDN12, CLIP2, CLIP3,
CLSTN1, CLTCL1, CLXN, CLYBL, CMTM3, CMTR1, CNIH3, CNTN1, COL4A1, COL4A2, COL5A2, COL6A1, COL6A2, COL8A1, COL9A3, COLGALT2, COPA, COQ8A, COQ9, CPEB2, CREB3L4, CREBL2, CREBRF, CREG1, CRELD1,
CRIP2, CRTAC1, CRYL1, CSGALNACT1, CSRP2, CTBS, CTDSP1, CTDSP2, CTNND1, CTSA, CTSB, CTSF, CTSO, CUBN, CUL7, CYB5D2, CYBRD1, CYP27C1, CYP4V2, CYTH1, DAAM2, DALRD3, DBH, DCAKD, DDAH2,
DDR1, DECR2, DENND2B, DENND6B, DEPTOR, DERL3, DGAT2, DGKI, DGLUCY, DLGAP4, DLX1, DNAAF9, DNAJB2, DNAJC4, DNASE2, DNM3, DNPH1, DOCK6, DPYSL2, DTNA, DTWD1, DUSP10, DYRK1B, EBF4, ECH1,
EDIL3, EEF1A1, EFCAB6, EFNA1, EFNB3, EFR3B, EHD2, EHHADH, EIF3L, EIF4B, EIF4EBP3, ENC1, ENDOV, EPHA3, EPHB3, EPHX2, EPS8L2, ERBB3, ERMAP, ERMP1, ERO1B, ESM1, ETHE1, ETV1, EXD3,
EXOC4, EZR, F2R, F8, FAM149B1, FAM227A, FAM227B, FAM234A, FAT4, FAXDC2, FBLN7, FBN1, FBXL17, FBXL20, FBXO32, FBXO4, FBXW4, FCMR, FDXR, FGD4, FGF1, FGF7, FKBP10, FKBP7, FKBP8,
FKBP9, FLRT3, FLT1, FN1, FN3K, FNBP1L, FNDC10, FOLR2, FPGT-TNNI3K, FRMD3, FSCN1, FUCA1, FZD4, GAA, GAB2, GABARAP, GALC, GAS6, GBA1, GBP2, GCNA, GGACT, GHDC, GIT2, GKN1,
GLB1L, GLMP, GM2A, GMFG, GMPR, GNS, GPAT2, GPIHBP1, GPNMB, GPR161, GPT, GRAMD1C, GRN, GSDME, GSN, GSTK1, GSTM2, GSTZ1, GTF2IRD2B, GUCD1, H2AC6, H2BC15, H2BC5, H3C7, H6PD,
HAUS4, HBP1, HCFC1R1, HDAC11, HDAC5, HDAC6, HEBP1, HECA, HEXA, HEXD, HGSNAT, HHAT, HINFP, HLA-DMA, HLA-DMB, HLA-DOA, HLA-DPA1, HLA-DQB2, HLA-DRA, HLA-DRB3, HLA-E, HMGA2, HMGCL, HNRNPA1, HOGA1,
HPS1, HPSE, HR, HSD17B4, HSD17B8, HSPB7, HTRA1, ICA1, IDUA, IFI27L2, IFITM3, IFT140, IFT80, IGBP1, IGDCC4, IGF1R, IGFBP5, IGFBP7, IL13RA1, IL16, IL17RC, IMMP2L, IMPACT, ING4, INPP5K,
INSR, INTU, IQCN, IQGAP1, IQGAP2, IQSEC2, IRS2, ITFG1, ITGA1, ITGA10, ITGA6, ITGB4, ITM2B, ITM2C, IVNS1ABP, JAK3, JMJD1C, JMY, JUP, KAT2B, KAZALD1, KCNAB2, KCNMA1, KCNN4, KCTD18,
KDM5B, KDSR, KIF21A, KIF6, KLF5, KLF6, KLHDC1, KLHL24, KMT2E, KRABD2, KRT8, KRTAP11-1, L1CAM, L3HYPDH, LDHD, LDLRAD4, LEMD1, LEPROT, LGALS3, LGALS3BP, LGR4, LIMD2, LINGO2, LIX1, LLGL2,
LMBRD1, LMNA, LMNB2, LMO7, LNPEP, LOX, LOXL3, LPCAT2, LRIG2, LRIG3, LRP10, LRP1B, LRRC27, LRRC51, LRRC56, LRRC75B, LTA4H, LTBP4, LUM, LY96, LYRM9, MACROD1, MAF, MAGED1, MAGED2,
MAGEH1, MAN1B1, MAPK3, MDH1B, MEF2C, MEGF8, MEIS3, MELTF, MEPCE, METAP1D, METAP2, METTL25B, METTL27, MFGE8, MGAM, MGAM2, MGLL, MGMT, MGST3, MIA, MIMS2, MMAB, MMP11, MMP14, MMP15,
MMP16, MMP2, MMP24OS, MN1, MOCOS, MPHOSPH8, MRC2, MRGPRX4, MROH6, MSRB2, MTMR11, MTURN, MTUS1, MVP, MXD4, MXI1, MXRA8, MYBPC1, MYCBP2, MYLIP, MYO15B, MYO1D, MYO1F, MYORG, NAAA,
NAGLU, NALCN, NALF1, NAPRT, NATD1, NBEAL1, NBR1, NCALD, NCOA2, NCSTN, NECAB3, NEK9, NFATC1, NFKBIA, NGEF, NICN1, NIPAL3, NIT1, NIT2, NLGN1, NLRP1, NLRX1, NME3, NMRAL1, NNT,
NOP53, NOXA1, NPAS1, NPAS3, NPEPL1, NPHP1, NR4A2, NRBP2, NREP, NTM, NTNG2, NUCB1, NUMA1, OGA, OGFRL1, OLFML2A, OPLAH, OPRL1, OPTN, ORAI3, OS9, OSBP2, OSBPL10, OSBPL1A, OSBPL5,
OTUD1, OTX1, P2RX6, P2RX7, P2RY1, P3H4, P4HTM, PACS1, PANX2, PAQR8, PARP3, PBXIP1, PCDH18, PCED1A, PCK2, PCMTD1, PCMTD2, PCNX2, PCOLCE, PCYOX1, PCYOX1L, PDCD4, PDE10A, PDE1C, PDK2,
PEDS1, PERP, PEX11G, PEX12, PEX6, PGAP1, PGAP3, PGM5, PHLDB1, PHYH, PIGM, PIK3C3, PIKFYVE, PLA2G6, PLAG1, PLBD2, PLCD1, PLD3, PLEC, PLEKHS1, PLGLB2, PLPP4, PLTP, PNKD, PNPLA7,
PNRC1, POLN, PORCN, PPARGC1A, PPDPF, PPFIBP1, PPM1N, PPOX, PPP1R3B, PRAF2, PRICKLE4, PRKCA, PRKCSH, PRKCZ, PRKG1, PRMT2, PROX1, PRSS12, PRUNE2, PTCH1, PTCHD1, PTGFR, PTK7, PTPN13, PTPRK,
PTPRM, PXK, PXMP4, PYGB, QARS1, QPCT, RAB27B, RAB40B, RAB5B, RAD50, RAD9B, RAP1GAP2, RASA4, RASGEF1A, RBL2, RBM43, RBMS2, RCOR3, RECQL5, RENBP, REPS2, RETREG2, RETSAT, RFTN2, RGL2,
RGL4, RHOBTB3, RIMBP3C, RIPK4, RNASET2, RNF217, RNF24, RNPEPL1, ROBO4, RPL12, RPL13A, RPL15, RPL28, RPL31, RPL34, RPL37, RPL7A, RPS27L, RPS6KA2, RTL10, RTL8C, RTN2, RUSF1, RWDD2A, RYR2,
S100A13, S100A4, S100A6, SAMD11, SAP30L, SARDH, SATB1, SCAMP1, SCAMP5, SCG5, SCRN2, SCUBE3, SDK1, SECISBP2L, SELENOW, SEMA3C, SEMA6A, SEMA6D, SERGEF, SERINC1, SERINC3, SERPINE1, SERPINE2, SERTAD4, SETDB1,
SEZ6L2, SFT2D2, SFXN3, SGCA, SGCD, SH3BGRL, SHC4, SHROOM4, SIAE, SIDT2, SIPA1L1, SIRT5, SKI, SLC12A6, SLC13A3, SLC16A4, SLC16A5, SLC23A1, SLC24A1, SLC25A37, SLC25A42, SLC26A1, SLC26A2, SLC27A1, SLC2A10,
SLC35E2B, SLC38A1, SLC39A13, SLC41A3, SLC44A1, SLC44A5, SLC52A3, SLC66A3, SLC6A15, SLITRK6, SMARCA2, SMC1B, SMIM14, SMIM19, SNAP23, SNX15, SNX30, SNX9, SORBS2, SOS2, SOX4, SOX5, SP8, SPATA13, SPATA20,
SPATA31H1, SPATA7, SPEF2, SPMAP2, SPON2, SPRY2, SPSB3, SPTLC3, SRD5A3, SRGAP2, SRPX2, SRR, SSBP2, ST6GAL1, STAT2, STAT6, STEAP3, STING1, STON1, SUMF1, SUMF2, SUN1, SUSD2, SUSD5, SYCP2,
SYNE1, SYNE3, SYNM, SYT14, TBC1D14, TBX3, TCEA2, TCEAL4, TCF7L2, TCN2, TCTA, TCTN2, TEP1, TGFBI, TGIF1, THBS3, THNSL2, THRA, THTPA, TIMP2, TK2, TKFC, TLCD5, TLN2, TLR1,
TM7SF2, TMBIM4, TMCO4, TMEM107, TMEM132A, TMEM134, TMEM187, TMEM219, TMEM230, TMEM244, TMEM260, TMEM42, TMEM59, TMEM63A, TMEM8B, TMOD2, TMSB10, TMTC2, TMTC4, TMX4, TNFRSF11B, TNFRSF14, TOM1, TOP6BL, TP53INP2,
TPBG, TPCN1, TPRG1L, TRAPPC6A, TRIM25, TRO, TRPT1, TSC22D1, TSPAN31, TSPAN9, TSPO, TTC3, TTLL1, TTLL9, TUBA1A, TUBB3, TXNDC16, UACA, UBA7, ULK2, UNC13C, UNC5C, USP27X, USP6NL, VASH1,
VASN, VAT1, VCPIP1, VIM, VMA22, VMP1, VPS11, VPS35L, VPS41, VPS52, VWA5A, WASHC2A, WASHC2C, WBP1, WDR19, WDR45, WDR81, WDR91, WDTC1, WEE1, WHRN, WIPF1, WIPI1, WWP2, XPC,
YIPF3, YPEL3, YPEL4, YPEL5, ZBED6, ZBTB22, ZC3H7B, ZDHHC17, ZDHHC23, ZDHHC24, ZEB1, ZER1, ZFTA, ZFYVE16, ZKSCAN1, ZNF260, ZNF33B, ZNF449, ZNF554, ZNF572, ZNF581, ZNF704, ZNF846, ZNF860, ZNF862

Down-regulated or lower (144):
ABCB1, ABCB4, ADAMTSL1, ADRM1, AHCYL1, AP1B1, ARSI, ATAD3A, BAIAP2L2, BNIP3, C11orf98, CARD10, CCT3, CCT7, CDC42EP1, CDC42EP4, CEBPG, CHST11, CLMP, CLPP, CRISPLD2, CSTF2, CYB5R2, DHCR7, DHRS3,
DNAJB11, DNMT1, DPP9, EBNA1BP2, EIF3B, EIF4G1, EIF4H, EPHA2, FAM20C, FAM78B, FKBP4, FOXM1, GATAD2A, GNPDA1, HNRNPM, HOOK2, HRAS, HSPA9, HSPB8, IFFO2, IMPDH1, INCENP, IRAK1, JADE2, JPT1,
KHSRP, KRT18, LARP4B, LDHA, LHFPL2, LIMK1, LOC112694756, LONP1, MACROH2A1, MAD2L2, MCC, MCM7, MDC1, MFSD2A, MLLT11, MPRIP, MRPL38, MYBBP1A, MYBL2, MYO1E, NACC1, NCAPD2, NCAPD3, NOC2L, NOL6,
NRIP1, NRP1, NTMT1, NUDC, NUP188, OLFML2B, PCBP1, PDGFA, PGK1, PHLDA1, PHLDB2, PIH1D1, PKM, PPP6R1, PRMT1, PSMB6, PSMD1, PSMD2, PSMD3, PTBP1, PUSL1, PVR, RAB8A, RAD23A, RANBP3,
RARG, RCAN1, RELL2, RFLNB, ROBO1, RRP1B, SAFB, SART1, SEC14L2, SEC14L3, SETD1A, SF3B2, SHROOM2, SLC19A1, SLC2A1, SLC3A2, SLC7A5, SMAD3, SMG5, SNRPA1, SNRPF, SRP68, SRPRA, SSRP1, ST3GAL4,
TCOF1, THOP1, TIMM44, TIMP3, TINAGL1, TMEM171, TRIM28, TUBB, TUBG1, U2AF2, UBE2S, UBQLN4, VARS1, WDR1, XPO5, XRCC6, ZBTB38, ZNF787, ZNF827

Gene list: GSE213588 9 V 2 TRAMETINIB HUMAN
Study: GSE213588
